Organism: Homo sapiens
Source: Enrichr library HDSigDB Human 2021
Set type: gene signatures collected for Huntington's disease research
Resource: https://www.hdinhd.org/

Genes (124):
- MAN2B1 (mannosidase alpha class 2B member 1)
- CLPX (caseinolytic mitochondrial matrix peptidase chaperone subunit X)
- ACAA2 (acetyl-CoA acyltransferase 2)
- MTHFD2 (methylenetetrahydrofolate dehydrogenase (NADP+ dependent) 2, methenyltetrahydrofolate cyclohydrolase)
- LTA4H (leukotriene A4 hydrolase)
- PDHB (pyruvate dehydrogenase E1 subunit beta)
- LRPPRC (leucine rich pentatricopeptide repeat containing)
- DARS2 (aspartyl-tRNA synthetase 2, mitochondrial)
- MRPL19 (mitochondrial ribosomal protein L19)
- DNAJC10 (DnaJ heat shock protein family (Hsp40) member C10)
- SDC2 (syndecan 2)
- PLD3 (phospholipase D family member 3)
- HSD17B10 (hydroxysteroid 17-beta dehydrogenase 10)
- SELENON (selenoprotein N)
- CTSD (cathepsin D)
- CCDC124 (coiled-coil domain containing 124)
- GNS (glucosamine (N-acetyl)-6-sulfatase)
- CPOX (coproporphyrinogen oxidase)
- ANTXR1 (ANTXR cell adhesion molecule 1)
- HIBADH (3-hydroxyisobutyrate dehydrogenase)
- MYOM2 (myomesin 2)
- MCCC1 (methylcrotonyl-CoA carboxylase subunit 1)
- ETFA (electron transfer flavoprotein subunit alpha)
- CPT2 (carnitine palmitoyltransferase 2)
- ECHS1 (enoyl-CoA hydratase, short chain 1)
- CLN5 (CLN5 lysosomal BMP synthase)
- CLCN7 (Cl-/H+ antiporter 7)
- DNASE2 (deoxyribonuclease 2, lysosomal)
- CYBRD1 (cytochrome b reductase 1)
- TIMM44 (translocase of inner mitochondrial membrane 44)
- HADHA (hydroxyacyl-CoA dehydrogenase trifunctional multienzyme complex subunit alpha)
- AASS (aminoadipate-semialdehyde synthase)
- MRPL48 (mitochondrial ribosomal protein L48)
- PLBD2 (phospholipase B domain containing 2)
- CKM (creatine kinase, M-type)
- MID1 (midline 1)
- DECR1 (2,4-dienoyl-CoA reductase 1)
- MAGT1 (magnesium transporter 1)
- DHRS7B (dehydrogenase/reductase 7B)
- GOLM2 (golgi membrane protein 2)
- RPL27A (ribosomal protein L27a)
- COL26A1 (collagen type XXVI alpha 1 chain)
- SVIL (supervillin)
- CYB5R1 (cytochrome b5 reductase 1)
- CAT (catalase)
- MRPS27 (mitochondrial ribosomal protein S27)
- TIMM50 (translocase of inner mitochondrial membrane 50)
- WLS (Wnt ligand secretion mediator)
- ETFDH (electron transfer flavoprotein dehydrogenase)
- GLRX5 (glutaredoxin 5)
- ATP5F1D (ATP synthase F1 subunit delta)
- ADPGK (ADP dependent glucokinase)
- SERPINB6 (serpin family B member 6)
- ARSA (arylsulfatase A)
- NDUFV1 (NADH:ubiquinone oxidoreductase core subunit V1)
- NIPSNAP3A (nipsnap homolog 3A)
- HADHB (hydroxyacyl-CoA dehydrogenase trifunctional multienzyme complex subunit beta)
- B3GALT6 (beta-1,3-galactosyltransferase 6)
- NDUFA10 (NADH:ubiquinone oxidoreductase subunit A10)
- ACSF2 (acyl-CoA synthetase family member 2)
- SSBP1 (single stranded DNA binding protein 1)
- MAN1B1 (mannosidase alpha class 1B member 1)
- NDUFB4 (NADH:ubiquinone oxidoreductase subunit B4)
- FAH (fumarylacetoacetate hydrolase)
- EGFR (epidermal growth factor receptor)
- HIBCH (3-hydroxyisobutyryl-CoA hydrolase)
- PLEC (plectin)
- SLC35F6 (solute carrier family 35 member F6)
- HSD17B11 (hydroxysteroid 17-beta dehydrogenase 11)
- MRPL11 (mitochondrial ribosomal protein L11)
- ACAD9 (acyl-CoA dehydrogenase family member 9)
- NIPSNAP3B (nipsnap homolog 3B)
- NUCB1 (nucleobindin 1)
- APOE (apolipoprotein E)
- RNF13 (ring finger protein 13)
- LAMB2 (laminin subunit beta 2)
- EPDR1 (ependymin related 1)
- CYC1 (cytochrome c1)
- LAP3 (leucine aminopeptidase 3)
- SOD2 (superoxide dismutase 2)
- MRPS18B (mitochondrial ribosomal protein S18B)
- SLC25A24 (solute carrier family 25 member 24)
- MYH8 (myosin heavy chain 8)
- NNT (nicotinamide nucleotide transhydrogenase)
- SQOR (sulfide quinone oxidoreductase)
- ACAA1 (acetyl-CoA acyltransferase 1)
- SPNS1 (SPNS lysolipid transporter 1, lysophospholipid)
- GLB1 (galactosidase beta 1)
- NDUFA13 (NADH:ubiquinone oxidoreductase subunit A13)
- PTCD1 (pentatricopeptide repeat domain 1)
- ATP5PB (ATP synthase peripheral stalk-membrane subunit b)
- LPAR1 (lysophosphatidic acid receptor 1)
- GSTO1 (glutathione S-transferase omega 1)
- SUCLG2 (succinate-CoA ligase GDP-forming subunit beta)
- SUCLA2 (succinate-CoA ligase ADP-forming subunit beta)
- SYNJ2BP (synaptojanin 2 binding protein)
- PHB2 (prohibitin 2)
- STAT1 (signal transducer and activator of transcription 1)
- GLS (glutaminase)
- MAVS (mitochondrial antiviral signaling protein)
- SLC25A12 (solute carrier family 25 member 12)
- MRPS5 (mitochondrial ribosomal protein S5)
- SLC12A9 (solute carrier family 12 member 9)
- NCSTN (nicastrin)
- STX8 (syntaxin 8)
- ESYT1 (extended synaptotagmin 1)
- ARMCX3 (armadillo repeat containing X-linked 3)
- ATP5PO (ATP synthase peripheral stalk subunit OSCP)
- TSPAN3 (tetraspanin 3)
- PLA2G15 (phospholipase A2 group XV)
- PLTP (phospholipid transfer protein)
- FH (fumarate hydratase)
- PRSS12 (serine protease 12)
- MRPL22 (mitochondrial ribosomal protein L22)
- ARSK (arylsulfatase family member K)
- RPS12 (ribosomal protein S12)
- CTSA (cathepsin A)
- NADK2 (NAD kinase 2, mitochondrial)
- ITGB4 (integrin subunit beta 4)
- MRPS11 (mitochondrial ribosomal protein S11)
- EPHX1 (epoxide hydrolase 1)
- RPL7 (ribosomal protein L7)
- MRPL37 (mitochondrial ribosomal protein L37)
- AGT (angiotensinogen)

Set: Proteins Enriched In HD Patient iPSC-derived Neurons Vs Control iPSC-derived Neurons PMID30768179
Study: PMID:30768179
